Gene list: CPC006 HA1E 24H-BRD-K54256913-10.0
Species: Homo sapiens
Database: Enrichr library LINCS L1000 Chem Pert
Set type: genes differentially expressed after treatment with a drug or compound
Resource: https://clue.io/

Up-regulated or higher (184):
TPI1, ATP1B1, DTL, APOE, HUNK, PPP3R1, CA3, FOXC2, PIH1D1, SYTL2, NSUN5, WFDC8, PAQR4, ECPAS, ITSN1, TIMP3, CXCR4, NRF1, YME1L1, C1orf116, NTRK2, PRDM16, PRAMEF11, ACAA2, LILRA2,
HSPA13, CPD, RPN1, PNP, TAPBPL, EI24, UBQLN2, ACD, DCSTAMP, KCNC3, RFC5, BCL7C, LAMP2, LAMB4, ASB4, SLC26A1, HS3ST3A1, NPAT, IL17RC, KIAA0319L, ACTL7A, KDM4A, PTMA, COPZ1, ESR1,
IGHM, BAX, L1CAM, TMT1A, APAF1, PRNP, TRAM2, PRR14, BTF3P11, BDH2, BNIP3, DDB1, OPRM1, PSG3, KCNK7, PRKCI, ANKRD2, HSPH1, CAPG, PLPBP, HIP1R, TADA3, KIDINS220, IL16, TFAP2A,
NR1H2, ARSD, PPP1R13L, ENDOU, IDUA, ESD, LOC145678, PRPF18, INKA2, KCNQ2, TCF12, UBR7, ZNF821, KAZALD1, ARHGAP28, TG, TCP10L3, CRYGC, EFNB2, CTSE, PCNA, ZNF516, HNRNPR, MTMR8, KCNF1,
ATP6V0E1, HAB1, CYP2E1, P4HA2, SZRD1, NOX1, MAB21L1, EMC7, LHX3, ODR4, TAF1A, RNF34, EPS15, BMP3, TBC1D1, INVS, CCHCR1, NR4A2, KATNA1, ZNF492, SPIDR, DDX31, AOX1, ALDH3A1, RAD50,
TBC1D31, ZNF407, STK39, KRT19P2, CCND2, ATP2A3, ITGA2B, NTRK3, TXNRD1, CDH3, LOC440434, RPL36A, AHCYL2, AP2S1, NCAPD2, CRYGB, MLEC, FBXL6, RNF19B, TRAPPC2, ABI2, RREB1, TJAP1, NEMP1, NAP1L1,
ITPK1, HSPG2, EPHX2, TAF4, JAK3, KAT8, IL6ST, TSKU, ZSCAN32, IL12A, IDS, KCND3, IFT81, JCHAIN, TCP11L1, TAX1BP1, CEP104, H2BC4, UBE2C, YIF1B, CAMSAP2, TGM2, KDM5B, KRT5, HDAC6,
TGFBR2, ITPR2, HUS1, MLNR, IGHMBP2, IMPG1, KAT2B, CCNB2, CEP76

Down-regulated or lower (187):
ABCA2, ABCB6, ABCG1, ABHD5, ACSBG1, ACSL5, ACTL7B, ACVR1, ADCY2, ADCY3, ADRB1, AGBL5, AKTIP, ALDH3B1, ALDH7A1, ALPK3, ANXA11, AP3D1, APBB2, APC, APC2, ARHGAP33, ARHGAP35, ARHGEF16, ARID4A,
ARMC9, ARMCX6, ARPC4, ARPP19, ARRB2, ASAH1, ASAP1, ATF4, ATG3, ATP6V1D, ATP8A1, BABAM2, BAHD1, BCL7B, BEX4, BIRC2, BRD4, BTF3, BTG2, BUB1, C14orf93, CA12, CA5BP1, CACNB1, CADM1,
CALM1, CCL18, CD226, CD28, CD6, CDH4, CDKN2A, CDT1, CEACAM5, CENPM, CEP135, CEP85, CEP97, CFHR2, CHD4, CHD9, CHRNA3, CHRNB1, CLEC7A, CLOCK, CNTNAP1, COASY, COL8A1, COQ8A, COX5A,
CPNE6, CPS1, CPS1-IT1, CRB1, CREM, CRISP3, CRK, CRNN, CROCC, CSGALNACT2, CSH1, CSNK1G1, CSNK2A1, CSPG4, CTDSP1, CUL4A, CYP1A1, CYP2A6, DCHS1, DCK, DCT, DDX3X, DENR, DEPDC1, DEPDC5,
DHRS12, DHX9, DIAPH2-AS1, DIDO1, DLGAP1, DLGAP5, DOP1A, DPH2, DRAM1, DSCR4, DYNC2LI1, EDN2, EDNRB, EGOT, EGR1, EIF3M, EIF4A1, ELAVL4, EML4, EPB41L2, EPRS1, EPS8L2, ERAL1, ERAP1, ESRRA,
ETHE1, ETS2, ETV6, EXT2, FANCI, FIP1L1, FXYD5, GADD45A, GADD45B, GEMIN8, GET1, GFOD1, GINS1, GMNN, GPATCH8, GPR18, GRN, H4C4, HBB, HCG4, HHEX, HLA-DMA, HMGCS1, KHDC4, LYRM1,
MAPKAPK2, MEF2C, MTDH, MUC1, MYO10, NAXD, NIPSNAP1, NKAPD1, NOTCH1, PIP4K2B, POP4, PRKAR1A, PRKAR1B, PRR5, PVRIG, RECK, REX1BD, RFX5, RNH1, RPL39L, SKIC2, SLC2A6, SLC35F6, SLC38A2, SNHG20,
SPDEF, ST3GAL5, STIMATE, TBC1D9B, TMCO1, TMEM109, TP53BP1, TRIM2, TSPAN3, UBE3C, URI1, ZNF10
